Organism: Homo sapiens
Source: Enrichr library L1000 Kinase and GPCR Perturbations
Set type: genes differentially expressed after knockdown, knockout, mutation or overexpression of the named gene
Resource: https://clue.io/

Up-regulated or higher (300):
MLNR, AGBL3, ZNF276, MYOZ2, TRPM6, TECTA, RFC1, THNSL1, OR7E87P, OPTN, TACR1, PPP1R2C, RAP2B, CNOT4, CASP9, NGB, WWC1, STAP2, CARTPT, APBB3, POU1F1, CPLX2, DBP, DYSF, SLC25A31,
SCAI, IL12RB1, EFNA2, RBM12B-AS1, ACHE, RLN2, ASCL1, UBE2K, CACNA1S, MECR, TLL1, TREH, HEATR1, MROH9, EPO, PDE10A, SCRN3, RBMXL2, LBX1, LOC100130741, TLX2, RSPH14, H4C7, FGF18, PPARA,
PCDHB17P, ESRRA, PURG, PCSK6, ZSCAN5A, C11orf71, HES2, FCGR1A, MCHR1, NDUFS1, SQSTM1, CCDC70, AGAP2, SLC24A1, LOC100131298, DERL1, STX6, RRP12, SPAG11A, ASMTL-AS1, PRO2012, UTF1, DIPK2B, RGS10, NOL9,
LAMB4, PCDHGB6, FCGR1BP, KRTAP9-9, SPIDR, SCN3B, SOX14, PCDHA2, TAPT1, DDI2, PBOV1, ABCB11, PAK5, SLC20A2, USP53, DESI2, TAS2R7, SLC16A1, ANKRD36BP2, ATP1B4, PCDH11X, EMC6, AQP5, SNRK, HRH4,
SYNGR4, ACSL6, WNT1, MMP16, PLEKHH3, OR3A2, PROX1, RUVBL1, CROCC, CIRSR, ADAMTSL2, FASTKD2, EFHC2, TMEM59L, POU3F4, ITGB1, NAA60, SYTL2, CNGB1, CELSR3, HSP90B1, TAS2R3, GH1, LARGE1, MSH4,
PCDHA5, SLC18A3, HCRT, FNBP1L, PAGE4, COL3A1, ZNF440, STEAP1, NAGA, CILP, PSEN2, TEX28, TULP1, FOCAD, HSD17B2, EN1, CEP164, SLC6A11, EGLN3, KCNJ4, HSPG2, H3C11, ZNF778, MSC, HES1,
TMEM120B, SP3P, MKI67, DNASE2B, TBL3, RBP3, TRNAU1AP, CTSD, TEKT2, CSNK1G1, TNP1, ABCB4, NRXN2, HTR4, CACNA1B, TIE1, RARS2, CCKAR, AMELX, ALX4, TTLL7, PKD1, ID2B, CLCA3P, IFT140,
GJB5, BPESC1, MERTK, ZNF674, PIP4K2B, ANKFY1, VHL, PCDHB11, MAK16, GUCA1A, REC8, YBX3, CDHR5, PHTF1, FGFR4, CDKL5, TUBB7P, ANGPTL8, COL4A1, TONSL, AFDN, MAP4, SLC5A12, ADRA1D, TCOF1,
MUSK, EXOC6B, GRIN2D, PNLIPRP2, CCDC40, SMG7-AS1, FAM13C, PRDM11, PTPRB, DELEC1, TUBA8, NRGN, KLHL36, ZNF41, TUB, SLC19A1, MTRF1L, CCDC92, SCIN, GRIP1, SEMA6C, TFDP3, KSR1, ARHGAP44, DROSHA,
HTR7P1, VPS26C, LHX3, HDAC2, SREBF2, PDE4DIP, CBR3, GUCY2F, EVI5, RFPL1S, MORC1, MANBA, TRPM8, HCG9, NSMAF, PCDHGA11, DRC3, SYN2, WDR3, NR5A2, MCF2L2, MGC13053, PPIL6, NHLH2, ATXN3L,
ZFTRAF1, ZNF234, LPAL2, PFKFB1, PDCD11, ADGRV1, ITFG1, CARD10, GJA9, LENEP, OPRM1, STAU1, NPAS1, OR2W1, RBM28, CRYBA2, PRDM10, ACO2, ZNF207, ETAA1, ZNF157, CFAP46, PDPR, PRKN, ZMYND10,
CYP4F2, MYEF2, TRPC5, H2AC15, SLC4A10, FOXE1, RASGRP3, PYY, ANO10, OR2J2, MS4A2, PSIP1, HNRNPL, GPR88, PDE7B, MNAT1, P2RX6, NUDT7, SMYD2, FANCA, DPP6, RBPJL, INVS, C1orf115, ZFX

Down-regulated or lower (300):
ABCB7, ABCC5, ABR, ACADVL, ACVR1B, ADAMTS8, AIPL1, ALG12, ANAPC10, ANKRD12, AP3B1, AP4E1, APBA3, APOE, AQP3, ARIH2, ARPC4, ARSB, ATOSB, ATRNL1, ATXN2L, ATXN3, ATXN8OS, B3GALT4, BACH2,
BAHD1, BBLN, BECN1, BICD2, BLOC1S1, BMP15, BRAP, BRCA2, BRPF1, BTC, C1QTNF1, C4BPA, C9, CALML3, CAND2, CASP7, CASR, CCDC177, CCDC25, CCDC28A, CCNP, CD72, CDC37L1, CDKN2C, CEBPE,
CEP162, CFDP1, CKS2, CLDN14, CLEC4M, CLK4, CMKLR1, COPS7A, CORO7, CRKL, CRYBB2P1, CTNNB1, CWF19L1, CXCR1, CYCS, CYP1A1, CYTH2, DCTN2, DENND6B, DENR, DMWD, DOK3, DVL1, E2F5, ECEL1,
EDA2R, EHBP1L1, EIF2B5, ELOA, EXT1, EYA3, FAM131A, FAM131B, FAM76A, FAM86C1P, FECH, FOXN1, FRG1, FUCA1, FZD9, GABARAPL3, GAPVD1, GML, GNL2, GOSR2, GPR107, GPR17, GPX5, GRK6, GSK3A,
GTF2H3, H2AZ1, H2BC15, H4C11, HACD3, HAND2-AS1, HAUS2, HMGB1, HTR6, IFNA1, IFNA10, IFNA17, IL17RC, IL2, INTS5, INTS6, IREB2, ITGA2, ITGB6, ITK, ITM2B, IZUMO4, KANSL3, KCNA3, KEL,
KIAA0040, KIAA0894, KIF1C, KIR3DX1, KLF12, KRI1, KRT33A, KRT9, KRTAP5-9, LAX1, LCK, LGI2, LINC00652, LOC441601, LOC728855, LOC79015, LPAR3, MAGEC2, MAP6D1, MAPKAPK3, MATCAP2, MBIP, MBNL2, MC5R, MED4,
METRN, METTL16, METTL4, MFSD11, MICB, MIEF1, MLLT11, MLXIP, MPP3, MRPS10, MS4A5, NCAPG2, NCKAP1L, NCOA2, NGDN, NKX2-2, NPFFR1, NPPB, NPR2, NRSN2, NSUN7, NUBP2, NUP88, OR10H3, OR2S2,
OR6A2, PAPSS2, PARVB, PCDHB1, PCDHGB5, PCID2, PCYT1A, PDK1, PDSS2, PEX5L, PF4V1, PI4KB, PICALM, PIGP, PIK3C2G, PIK3CG, PITPNB, PKDREJ, PLA2G6, PLAU, PLD1, PLEK2, PLEKHA5, PLK3, PMS2P3,
PNPO, POLR1F, POLR2F, POLR2J, POLR3G, PPIP5K2, PPM1F, PPM1H, PPP1R3C, PPP2R5D, PRKAA2, PRLH, PRPF18, PRY, PSG11, PTCH2, PTPN21, PTPRJ, PYGM, QTRT2, RAB3GAP1, RAD9A, RANGAP1, RASA2, RBM23,
RBM26, RCC1, RELA, RFX5, RHOT2, RIOK2, RMND5B, RNF17, RNFT1, ROM1, RSRC1, S1PR5, SAYSD1, SCAF11, SCAMP1, SCN1B, SCN5A, SETD1A, SH3BP1, SHOX, SIRT6, SLA, SLC39A1, SLC66A3, SMARCA5,
SMARCB1, SOD3, SPIN1, SPTLC2, SRF, SRRT, SRSF11, SSH1, ST6GALNAC2, STUB1, TBCCD1, TBCD, TES, THTPA, TINAGL1, TJAP1, TMEM248, TNFRSF10D, TNPO1, TPI1, TRIM29, TRIM3, TSC2, TSPY1, TSSC4,
TSSK1B, TUBGCP3, UBE2L3, UBN1, UBQLN4, UBXN7, UMOD, USP11, USP18, VDAC1, VDAC3, ZBTB48, ZCCHC10, ZCCHC4, ZCWPW1, ZIC4, ZMYM5, ZNF222, ZNF274, ZNF362, ZNF384, ZNF408, ZNF426, ZNF609, ZXDB

Gene list: LGR4 knockdown 96h HCC515
